Set: Kras G12D Trp53 Sgmga GSE161606 1
Species: Mus musculus
Database: Enrichr library RNAseq Automatic GEO Signatures Mouse
Study: GSE161606
Set type: genes differentially expressed between conditions of a GEO RNA-seq study

Up-regulated or higher (250):
1700030C10Rik, 2610318N02Rik, 5730507C01Rik, Abhd6, Ccr10, Ackr3, Acot6, Adamts12, Adgre5, Afp, Akap11, Akr1c14, Alg5, Alg9, Alpl, Amacr, Ank, Ank1, Anp32e, Anxa2, Aprt, Arhgef11, Arhgef33, Arpin, Arrdc3,
Arsa, Arsb, Atp10a, Atp1b3, B4galt1, BC017158, Bfsp1, Bltp1, Bmp4, Bnip2, Brme1, Btg1, C1qtnf4, Casp7, Ccdc127, Ccdc158, Ccdc166, Cd14, Cd82, Cgas, Cgrrf1, Chst11, Chsy1, Cldn18, Cmtm7,
Cntd1, Cntln, Cox5a, Cpeb1, Cpq, Csgalnact1, Cul5, Cx3cl1, Cyb5b, Cyp2r1, D3Ertd751e, Dagla, Ddx43, Dap3, Dnajb3, Dnajc3, Dop1a, Dync1li1, Dzip1l, Ecd, Eid2b, Eif1b, Entpd4, Entpd4b, Epm2aip1,
Esco2, Esd, Exoc5, Fam110d, Fbxo9, Fhod1, Fjx1, Fkbp11, Flnb, Fmnl3, Foxp1, Foxred2, Fzd8, Gabre, Gcnt4, Gm28503, Gmfb, Gnb4, Gpc2, Gtf3a, H1f0, Haus4, Higd1a, Hip1r, Hirip3,
Htr1b, Iho1, Il1rl2, Kat6a, Kbtbd7, Kcnk6, Kcnn4, Kctd10, Kctd9, Klhl7, Ksr1, L3hypdh, Ldha, Lefty1, Lgals3bp, Lhpp, Lmna, Lpar1, Lrig3, Lyn, Bap1, Map3k15, Mbnl2, Mcur1, Mei1,
Meiosin, Micu2, Mindy1, Mlec, Mprip, Mrpl52, Mrps6, Msl2, Mt1, Mtfp1, Mtmr11, Mtmr12, Myo5a, Myo7a, Naip2, Nedd8, Nfat5, Nhlrc1, Nod1, Notch2, Nsd1, Nudt19, Nup210l, Nup58, Nxf2,
Osgep, Otulin, P4ha1, Paqr9, Pard3b, Parp2, Parp8, Pbk, Pcbp3, Pde3b, Pdxk, Pgap4, Pgghg, Pgk1, Phlda3, Pik3ca, Pkm, Plec, Plekho2, Ppm1l, Ppp3cc, Prkacb, Prmt7, Prps2, Prr19,
Psd4, Ptgs1, Ptma, Ptp4a3, Qng1, Rad9b, Rb1, Rbm46, Repin1, Ripk3, Rps27l, Rsbn1, Samd9l, Saysd1, Sclt1, Selenok, Selp, Setdb1, Wbp4, Spp1, Shc1, Skil, Slc1a5, Slc30a5, Slc39a14,
Slc9a1, Slfn10, Slfn9, Smarcd3, Smc1b, Socs4, Spry4, Ssbp4, Stac, Stag3, Stk24, Syce2, Tada1, Taf6, Tasor, Tbr1, Tcam1, Tcim, Tdrd3, Tdrkh, Tgfb1, Tgfbr1, Thap12, Timm23, Tmed3,
Tmem145, Tmem185b, Tnf, Tnfaip2, Top1mt, Triml1, Trmu, Tsr2, Tst, Ulbp1, Usp10, Usp47, Vcam1, Vwa8, Wapl, Wdhd1, Wnk3, Zcwpw1, Zdhhc15, Zfp105, Zfp382, Zfp783, Zic5, Zmiz1, Zzef1

Down-regulated or lower (250):
Ralbp1, Mrps34, Rps2, Mrpl28, Rassf9, Zfp995, Thsd7a, Stam2, Nat14, Zfand3, Tnr, Gnai1, Wdr37, Fam131a, Fam107a, Uchl1, Ptpn6, Ccdc136, Arhgap26, Acox2, Trim2, Gcdh, Rab5a, Dus3l, Kdm5d,
Rnaset2b, Unc13c, Rsph9, Dhx16, Cramp1, Fmo1, Psmb1, Hcfc1r1, Mboat2, Ubxn6, Rab11b, Ift43, Fam98a, Csf2ra, Rps18, Mea1, Afap1, Pitrm1, Scn2a, Bysl, BC003965, Ddx3y, Pdcl, Zfp560, Flt4,
Cdc42ep3, Arsg, Cript, Zfyve19, Pfdn6, Mrps18a, Ube2i, Pja2, AI413582, Ppl, Ube2e3, Efcab5, Nfkbil1, BC052040, Arvcf, Pigf, Pcdhgb6, Pdia5, Dysf, Fes, Adcyap1, Usp49, Nudt12, Fer, Stau2,
Kdm4a, Ttc27, 2310061I04Rik, Gtf2f1, Tlcd3b, Nfya, Samd10, Tead4, Dync2li1, Trip10, Msantd4, Prl, Fbxo11, Mief2, Nmnat2, Aars2, Cbarp, Axin1, Washc1, Zfp277, Nubp2, Frmd8, Ssh2, Ndufa11, Hdgfl2,
Adgra2, Ccdc88c, Ralgps1, Slc38a6, Tmem63b, Afdn, Zfp598, Cox7a2l, Tomm6, Ring1, Glipr2, Tcte2, Stn1, Pfn2, Lrp2, Pcdhga2, Slc9a7, Mrps10, Lrrc42, Map4k2, Ahdc1, Plekhm1, Jpt2, Pisd, Yju2,
Plscr3, Rps2-ps10, Elmo3, Arpc5l, Jmjd8, Tmem88, Limk2, Pbx4, Gsto2, Ccnd3, Irf6, Vsig10, Bmp3, Mmgt2, Flot1, Ephb4, Cd81, Sgip1, Eral1, Mpzl1, Rrp36, Zfp972, Heatr5b, Srp54b, Slc26a10,
Stub1, Rsph3a, Fn3krp, Camk2b, Scin, Gpatch11, Hebp2, 6030458C11Rik, Rab40c, Olfml2b, Ccl27a, Tfb1m, Rgs3, Grik5, Cdsn, Traf7, Ppp1r11, Stard3nl, Arap1, Prss23, Ica1, Zbtb37, Wdr46, Noct, Sgk3,
Gtpbp2, Rela, Srp54a, Tmsb15l, Tbl3, Pbx2, Ppp1r10, Prepl, Ccdc39, Cfap74, Zfp773, Dnlz, Slc4a3, Glo1, 2900026A02Rik, Arhgap19, Ppp4r1, Kifap3, Vmac, Lrpprc, Tkfc, Rab12, Csnk2b, Ola1, H2bc27,
Ankrd42, Zbtb9, Srbd1, Mrps18b, Zfp781a, Gm3636, Alkbh7, Ppp2r1a, Nherf2, Nelfe, Ldb1, Gstz1, Scaf8, Creld1, Large2, Plcd1, Shtn1, Fkbpl, Mmp11, Cysltr1, Tbc1d22b, Catsperd, Uty, Psmd14, Klhdc3,
Dennd10, Nudt17, Sort1, Chd1, Rab11fip3, Snapc5, Sfxn5, Nme3, Rcan2, Wdr31, Pdcd2, Manea, Bak1, Wiz, Igf2bp1, Ppp2r5d, Ccdc89, Ergic1, Daxx, Pex39, Dcaf17, Dnaaf9, Tubb4a, Sema3f, Khsrp
